Tgif Mutant Colon Tumors GSE116578 2
Mus musculus, Enrichr library RNAseq Automatic GEO Signatures Mouse

Study: GSE116578
Set type: genes differentially expressed between conditions of a GEO RNA-seq study

Up-regulated or higher (250):
1110004F10Rik, 3110053B16Rik, 5031439G07Rik, Abcc4, Acsbg1, Adam8, Adcy8, Adgrg1, Afap1l1, Aif1l, Ajuba, Alox12, Alox12e, Angpt4, Ankrd22, Apobec3, Arhgap40, Arhgef26, Arid5a, Arl14, Arl4c, Ascl4, Aspscr1, Atp6v1b2, Axin2,
Basp1, Bcam, Bcl2l11, Bcl7a, Bmf, Bok, Bzw2, Casp6, Cd24a, Cdc42ep1, Cdk6, Ceacam12, Cers3, Chn2, Chrnb1, Cited1, Cldn4, Clec2f, Clstn2, Col18a1, Csnk1e, Ctxn1, Cwh43, Dkk2, Dlg5,
Dlgap1, Dll4, Dock4, Dok7, Dusp9, Dyrk3, Ecscr, Efna4, Ephb2, Ets2, Etv6, Evl, Evx1, Fam3c, Fas, Fat2, Fermt1, Fgf3, Fgfrl1, Fhl2, Focad, Foxq1, Furin, Galnt1, Gata5,
Gm14137, Gm4989, Gpc1, Gprin2, Gpsm1, Grhl1, Grhl3, Grpel2, Gsdma, H1f10, Hes6, Hmgb3, Hmgn1, Homer3, Hopx, Hoxa9, Hsd3b7, Hunk, Idh1, Ier5l, Iffo2, Ifitm2, Ifitm3, Il4ra, Jaml,
Jun, Kif26b, Krt23, Krt7, Lamc2, Lamp2, Lrp5, Lrp8, Lrrc8b, Lrrk1, Ltv1, Lzts1, Mab21l3, Map4k4, Marcksl1, Lpcat4, Mdfi, Mex3a, Mex3d, Mmp14, Mmp20, Mmp7, Mpzl1, Mpzl2, Myl7,
Myo1b, N4bp3, Nav2, Nckap5, Ncmap, Nebl, Nectin4, Nfe2l3, Niban2, Nkd1, Nkpd1, Notum, Nphs2, Nsun2, Onecut2, Pacsin3, Pdgfrl, Pdlim4, Phlda1, Pisd, Pkp1, Pla2g12a, Pla2g2a, Plagl1, Plcg1,
Plet1, Plk2, Plscr3, Plxnb1, Pmepa1, Ppfibp2, Prep, Prex1, Prkg2, Prmt2ip, Prox1, Prr18, Prrc2b, Prrg4, Prss12, Ptk7, Ptpre, R3hdml, Rab44, Rars1, Rdh10, Rem2, Rgs12, Rnf122, Rnf43,
Rtkn, Rtn4, Runx1, S100a11, Sbspon, Scn2b, Scube1, Sema3f, Sema4c, Sh3pxd2b, Sh3rf1, Sh3tc2, Sinhcaf, Skap2, Slc12a2, Slc16a3, Slc16a6, Slc26a9, Slc30a2, Slc44a2, Slc6a9, Slc7a11, Slc7a1, Slc7a5, Slc9a4,
Slc9a9, Smad3, Smarcc1, Smoc2, Smox, Snd1, Snx10, Sorcs2, Sox21, Sox4, Spats2, Spns2, Spock2, Sptbn2, Stra6, Strap, Strip1, Stxbp1, Susd1, Tacstd2, Tcf3, Tcf7, Tgif2, Tiam1, Tincr,
Tmem132a, Tmod3, Tmt1a3, Tnfaip8l1, Tnfrsf11b, Trex2, Tspan12, Tspan5, Ttyh3, Tubb2b, Ube2e1, Ube2e2, Usp22, Vangl2, Vash2, Vgll4, Vill, Wif1, Xpnpep1, Zfand5, Zfp282, Zfp358, Zfp553, Zfp703, Zswim4

Down-regulated or lower (250):
Maob Lmod1 Scgn Fa2h Des Eno3 Stmn2 Dbh Insl5 Chrna3 Naaladl1 Clybl Gm1123 Lrrk2 Pkdcc Gpr137b Abcg2 Agmo Lrrc78 Nsg2 Phox2b Ugt1a7c Ethe1 Myh11 Slc20a1
Sult1d1 Lpar1 Tpm2 Nos1 Tcea3 Adgrb1 AI854703 Plcl2 Cyp2d10 Slc16a1 Grem2 Epb41l1 Gstm2 Ephx2 Tm6sf2 Adam22 Adcy5 Chic1 Plce1 Arhgap26 Kcnk3 Slc25a20 Ryr2 Kank2 GM28048
Elavl4 Gria1 Ybx2 Flnc Stum Tagln Kcng1 Qpct Slc5a7 Aqp8 Gal3st2c Cyp2c55 St6galnac4 Lrrc3 Syp Syt4 Tgoln1 Otc Adcyap1r1 Kcna2 Hand1 Dhrs11 Tesk2 Ces2e Btnl1
Retsat Actg2 Tnfrsf11a Nrsn2 Ace2 Slc26a2 Ugdh Ryr3 Stk10 Tspan1 Synpo2 Vat1l Cth Mnmip1 Scg3 Rimbp2 Ccl28 Kif5a Plekhg6 Snap25 Smtn B4galt4 Prss30 Speg Syn2
Hmcn2 Creb3l1 Myom1 Slc10a4 Abat Trpv3 Itih2 Dgkh Ahcyl2 Cbr3 Rit2 P2rx4 Hsd3b2 Popdc2 Ca4 Entpd5 Gsdmc3 Dlg2 Rnasel Snph Slc16a9 Steap3 Susd5 Thbs4 Pgm5
Gfpt1 Pirt Abcb1a Ca2 Prdx6 Myl9 Tmt1b Clic5 Iqgap2 Klk1 Echdc3 Itih5 Eif4ebp3 BC030870 Gap43 Sult1c2 Ggh Htr3a Dpyd Slc8a2 Sult1b1 Cyp2c69 Ppm1e Slc5a8 Fbxo25
Plaat1 Pkia Pmp22 Nr5a2 Chgb Slc25a34 Pnma8a Tfcp2l1 Clmp Ckm Synm Fhl1 H2-T13 Hecw1 Cnn1 Ces2c Prdm6 Syndig1 Cyp2s1 Acta2 Akr1c19 Negr1 Acsm3 Kcng4 Fbxl22
Foxp2 Slc26a3 Hao2 Id4 Selenbp1 Gcg Popdc1 Cpe Glod5 Adam33 Nr3c2 Tub Slc9a2 Zfp804a Cyp2c68 Hsd3b3 Cyp3a13 Rtn1 Cdhr2 Gucd1 Sycn Fibcd1 Hk1 Entrep1 Styk1
Map2 Smpdl3a Pappa2 Sntg2 Slc5a3 Sult1a1 Gng4 Plekha8 Kbtbd11 Map2k1 Muc17 Cyp2d34 Esrrg Pck1 Mylk Rap1gap2 Nefl Lhfpl2 Themis3 Mboat1 H2-Q1 Slc24a3 B3gnt7 Crb2 Nefm
Enpp2 Atp2b4 Ppp1r12b Ckmt1 Rbpms2 Slc37a2 Scg2 Celf3 Adamts8 Gstm1 Ndn Mxd1 Kcnf1 Apbb1 Mical2 Rims4 Mptx1 Fam161a Nell2 Tcf7l1 Slc15a1 Cbr1 Prkaa2 Tgm3 Jph2
